# ARHGAP15

Organism: Homo sapiens
Source: Harmonizome dataset LINCS L1000 CMAP CRISPR Knockout Consensus Signatures
Set type: gene perturbation
Association: gene-gene associations by differential expression of gene A following perturbation of gene B
Measurement: gene expression by L1000 assay

Rho GTPase activating protein 15. RHO GTPases (see ARHA; MIM 165390) regulate diverse biologic processes, and their activity is regulated by RHO GTPase-activating proteins (GAPs), such as ARHGAP15 (Seoh et al., 2003 [PubMed 12650940]).[supplied by OMIM, Mar 2008] (NCBI Entrez Gene Database, 55843)

Increased expression (250):
GNAS, RPS4Y1, DEGS1, PLAT, COL6A2, ADGRF5, GREM1, MMP1, NVL, RTN2, ASPN, BCHE, SPON2, COL6A1, MMP2, COL3A1, LSM5, SLIT2, TMEM45A, KDM5D, PDGFRA, PDGFC, KCTD12, SSBP2, PAFAH1B1,
FRZB, ARHGAP29, LUM, CXCL14, POSTN, SNX7, LIMCH1, SKIC2, RAPSN, PRKAR2B, NXN, CRIP2, PCGF3, LDOC1, SEPTIN10, COLEC12, ESR1, MTA1, TIMP3, TBC1D9, SLC29A1, SLC75A1, RHOBTB3, HOXB2, TGFBI,
MFAP2, PDLIM3, SERPINF1, PCDH17, SLBP, NMU, SDC2, MXRA8, PPP2R3A, PTP4A3, CFI, PTGER3, HOXD1, PCOLCE, CDC42BPB, AZGP1, PCK1, IPO13, DPYD, HNRNPA3, APOB, UGT2B17, CERK, CHI3L1, REEP1,
MBL2, TACC3, COL9A2, DDR2, RAD21, CSK, RGS5, CEL, USP13, SOX11, CP, LOXL2, SPRY4, TNC, LGR4, MGAT4B, UGT2B15, REG1B, ELK3, COL6A3, FOXF1, CTSK, EIF1AY, RCAN2, REG1A,
MECOM, TARDBP, MOXD1, IFT81, CCNE2, SUB1, TDO2, ANPEP, GPR161, TGFB1, CPB1, A2M, CAPN15, ALB, LY6E, EFNA5, HLA-DQA1, DYNLL1, MELK, ABHD17A, NCKAP1, KCTD14, PRKDC, ADGRL2, RUFY3,
DPYSL3, SPRY1, OLFML2A, MSANTD2, TWIST1, MEIS2, PLS3, LOX, WASHC5, SLC20A1, CNPY3, VPS72, CD40, NPTX2, FASN, TSPAN12, BHMT2, DSC1, NID1, AURKB, SQLE, JUND, CHP2, PNN, ADAM9,
CTBP1, PFKL, TMEM165, GTSE1, RBFOX2, ZFHX4, TXLNA, CREB1, ZBTB20, DEK, SHOX2, LAMA5, COL1A1, THBS1, NPM3, IPO9, PDLIM5, DCN, SST, PLOD2, KLHDC3, FN1, VKORC1, CALR, GGH,
SNAI2, REC8, BTBD3, HYOU1, PSRC1, CD320, TENT4A, PRDX2, SPON1, TGFB1I1, EPHA3, CCNL2, RNASE1, EXPH5, SS18L1, KRT2, OBSL1, ACADVL, ZEB1, TMEM259, ISYNA1, ANGPTL2, CRLF1, GLS, GCG,
PDLIM7, LRIG1, AKR7A3, DHFR, MYL9, NNMT, HABP2, TLE2, SLC43A3, TNNI2, TMSB15A, PCLAF, TMEM204, FHOD1, CGA, PTN, CFH, LYN, TENM3, DDX3Y, SERPINA7, THBS2, VANGL1, PXDN, NUP54,
LSS, MXRA5, RTN1, CENPT, ACAD8, MAEA, CBS, SCD5, BEX4, SPRY2, PMP22, NAA15, LORICRIN, CBX3, ZFPM2, ANKS1B, FAM114A1, RBM26, EHBP1L1, KDR, GBP1, FLRT2, INSIG1, TLN1, AMIGO2

Decreased expression (248):
LTF, CSTA, S100P, CLU, SNAP25, DKK1, FXYD3, BAMBI, S100A9, S100A8, SYT1, MT1X, SLC5A6, SLC15A2, CDKN1A, IFI27, FERMT1, MPO, TARP, VSNL1, ANXA3, GUCY2C, GABRP, CSRP3, CXCL5,
SPRR3, ZFP36L2, NTRK2, S100A12, CSGALNACT1, PIP5K1B, ANXA1, CD59, GLUL, ISG20, ALDH1A1, SLC27A2, MAL, PTHLH, SAT1, SORL1, CXCL13, SLC22A4, MYB, ERAP2, PI3, TCN1, CNOT4, CEACAM6, NUDT4,
APOD, CALB1, H2BC5, S100A11, XPO7, BTG2, NEBL, KYNU, KRT5, IL2RG, KRT15, KRT6A, MS4A3, KCNJ16, STOM, DRC9, BPGM, ITK, SLC1A1, KRT13, RCAN1, CLDN10, PROM1, FOXC1, CST7,
MYBPC1, IFITM1, RPS26, TARBP1, AKAP12, ALOX5AP, TRIM22, IRF6, SLPI, ACTA2, GM2A, DDB2, ALDH5A1, ADIRF, IKZF1, GSTP1, ADD3, TRIM16, INPP4B, RRAGD, BCL2A1, PRTN3, RELB, TPD52L1, ALDH3A1,
SPINT2, BIK, EPCAM, ABHD5, CRK, LAMC2, MT1G, PRKCQ, CNTN1, CHPT1, ABCG2, BASP1, CYP1B1, LGALS3, DAZAP2, SLC2A5, CEACAM8, PDE4B, PCTP, TNFAIP3, PHLDA1, NKG7, SLC4A1, ALDH3B1, LINC00623,
AQP1, IRS2, SELL, TSPAN1, TRIM29, BTG1, CLCA2, TENT5A, PSMB9, LAMP3, HSPA1A, FBXO11, CRYAB, NPR3, FGF13, COBL, HERC6, FAR2, DEFA4, MSMB, LRRC59, CD38, ADO, FABP5, RNASET2,
NFATC3, KLHL24, VAMP8, DNAJC6, PIP4K2C, TMEM100, SPRR2B, SLC2A3, CD3D, ATP8B4, KRT14, TAP1, CCL5, OGA, MAP1LC3B, CYBA, RASGRP1, CPD, FGFBP1, KLK11, PMP2, IL33R, HMGCS2, SLC31A2, ATF7IP,
FAM222B, CXCL12, SH3YL1, GALNT1, RNASE3, ATF3, TSPAN31, PRKCH, SPRR1B, SERPINB1, ALCAM, ELANE, CHGB, CRISP3, S100A7, FUCA1, PPM1H, DHRS9, QPCT, MALL, TUBB2A, SERPINB2, LY75, GPRC5A, EIF2S3,
H2AC8, MAP7, H2AC6, IFIT3, MMP8, PADI2, AMACR, ADM, AHSP, BPI, MARCKS, POU4F1, UBE2H, TP63, PSMB8, AOC1, MT1HL1, B4GALT4, ZBED2, GALC, PLPP1, SH3GL2, OFD1, MID1, CDK14,
MAOB, COG5, MT1H, NCOA1, UBE2L6, SPTBN1, RHCG, RNASE2, RHOB, ZMAT3, GZMB, DSG3, GPD1L, GALNT14, AKAP7, IRAG2, MMP12, ADGRE1, SERINC3, NRCAM, LILRA2, RNF141, EAF2

Link: https://ncbi.nlm.nih.gov/gene/55843
